Organism: Homo sapiens
Source: Harmonizome dataset NIBR DRUG-seq U2OS MoA Box Gene Expression Profiles
Set type: drug perturbation
Association: gene-drug perturbation associations by differential expression of gene following drug perturbation
Measurement: gene expression by RNA-seq

Increased expression (57):
HDAC5 ZNHIT1 C19orf33 TMSB10 RPS15 RPLP2 RPL18A RPL28 UQCRQ RPL41 RPS18 APOBEC3B UBA52 GUK1 BLOC1S1 RPL37 RPL35 RPL13A LAMTOR4 ATP6V0B TMEM258 FAU TNNI3 RPL36 RPL37A
RHOC RPS19 RPS5 RPS15A RPL18 RPS3 RPL35A COX6A1 C12orf57 SUN3 OXA1L CRYAB MYL2 ELOB NDUFB7 FES RPL19 MRPL13 RPS29 RPS9 RPS16 COX8A PHPT1 SNRPD2 MYL12B
RPL29 COX6B1 RPL31 ID3 RPS11 SPCS1 C19orf53

Decreased expression (7):
ACO1, CALB2, THEM4, AGAP6, IKZF5, CNOT3, TAF1D

Gene set: BC-22-LS63_10uM
Dose=10uM (Novartis, 60928)
Link: https://pubchem.ncbi.nlm.nih.gov/compound/60928
